Organism: Homo sapiens
Source: Enrichr library LINCS L1000 Chem Pert
Set type: genes differentially expressed after treatment with a drug or compound
Resource: https://clue.io/

Up-regulated or higher (116):
ABCA1 ADAMTS5 ADCY9 AGL AGT AKAP12 ALB ALDOB ANKRD10 ARG1 BAG5 BEX1 BPGM C1S CAV1 CD74 CEACAM8 CELF2 CHERP COL15A1 CTSG CXCL8 DEFA4 DUSP22 EIF2AK3
ELL2 EMP3 EXOSC4 FABP5 FEZ1 FUT4 GAL GATM GCLC GOLGA8H GRAMD2B H1-2 H2AX H2BC12 H2BC12L HAL HHEX HLA-B HOXA5 HP IFITM1 IGFBP5 IGFBP7 IL17RB IRS2
ITM2A ITM2C JARID2 JMJD6 LAMP1 LGALS3 LMO4 LOC339290 MAF MAFB MCOLN1 MIR22HG MPPED2 MS4A3 MTSS1 MXI1 MXRA5 NACC2 NCAM1 NFKBIB NID1 PHLPP1 PLIN2 PPARG PTBP2
PTGER4 PTN PTP4A2 PTX3 RAP2C RBP1 RGN RHOBTB3 RHOV RIPK2 RNF128 RSL1D1 SATB1 SCAND1 SEC24A SELENOP SERPINB2 SERPINE2 SH3BGRL SLC16A1 SLC27A2 SLC6A8 SMAD3 SNX11 STK26
TATDN2 TBX3 TCF7L2 TENT5A TF TFF1 TGFBR3 TNFAIP3 TNFAIP8 TSPAN7 TSPYL4 TUBB2A VCPKMT WT1 ZCCHC2 ZNF91

Down-regulated or lower (95):
- ABCG1 (ATP binding cassette subfamily G member 1)
- ABHD11 (abhydrolase domain containing 11)
- ADSL (adenylosuccinate lyase)
- ALCAM (activated leukocyte cell adhesion molecule)
- ANK3 (ankyrin 3)
- ANXA11 (annexin A11)
- ANXA7 (annexin A7)
- APOBEC3B (apolipoprotein B mRNA editing enzyme catalytic subunit 3B)
- AQP3 (aquaporin 3 (Gill blood group))
- ARPC1B (actin related protein 2/3 complex subunit 1B)
- BTG2 (BTG anti-proliferation factor 2)
- CCN1 (cellular communication network factor 1)
- CCNA2 (cyclin A2)
- CDC25B (cell division cycle 25B)
- CDK1 (cyclin dependent kinase 1)
- CLDN3 (claudin 3)
- CLDN4 (claudin 4)
- CLU (clusterin)
- COMT (catechol-O-methyltransferase)
- CPM (carboxypeptidase M)
- CSRP1 (cysteine and glycine rich protein 1)
- DCN (decorin)
- DEPP1 (DEPP autophagy regulator 1)
- DHRS2 (dehydrogenase/reductase 2)
- DYNLT1 (dynein light chain Tctex-type 1)
- ECI1 (enoyl-CoA delta isomerase 1)
- ELF3 (E74 like ETS transcription factor 3)
- EMP2 (epithelial membrane protein 2)
- EPAS1 (endothelial PAS domain protein 1)
- EPCAM (epithelial cell adhesion molecule)
- ETS2 (ETS proto-oncogene 2, transcription factor)
- F3 (coagulation factor III, tissue factor)
- FLRT3 (fibronectin leucine rich transmembrane protein 3)
- FOLR1 (folate receptor alpha)
- FXYD3 (FXYD domain containing ion transport regulator 3)
- G3BP1 (G3BP stress granule assembly factor 1)
- GATA2 (GATA binding protein 2)
- GDF15 (growth differentiation factor 15)
- GGT1 (gamma-glutamyltransferase 1)
- GTF2A2 (general transcription factor IIA subunit 2)
- GTPBP8 (GTP binding protein 8)
- HOXC6 (homeobox C6)
- ID1 (inhibitor of DNA binding 1)
- IGHM (immunoglobulin heavy constant mu)
- JPT2 (Jupiter microtubule associated homolog 2)
- LGALS3BP (galectin 3 binding protein)
- MAGEA3 (MAGE family member A3)
- MAGEA6 (MAGE family member A6)
- MGP (matrix Gla protein)
- MMP12 (matrix metallopeptidase 12)
- MRPS16 (mitochondrial ribosomal protein S16)
- MSMB (microseminoprotein beta)
- MYH10 (myosin heavy chain 10)
- MYO6 (myosin VI)
- NDRG1 (N-myc downstream regulated 1)
- NEFH (neurofilament heavy chain)
- NNMT (nicotinamide N-methyltransferase)
- NPY (neuropeptide Y)
- NPY1R (neuropeptide Y receptor Y1)
- ODC1 (ornithine decarboxylase 1)
- PBK (PDZ binding kinase)
- PLXNB2 (plexin B2)
- PNKP (polynucleotide kinase 3'-phosphatase)
- PPIC (peptidylprolyl isomerase C)
- PRKCD (protein kinase C delta)
- PSMD4 (proteasome 26S subunit ubiquitin receptor, non-ATPase 4)
- RGS13 (regulator of G protein signaling 13)
- RRM2 (ribonucleotide reductase regulatory subunit M2)
- S100A7 (S100 calcium binding protein A7)
- SERPINE1 (serpin family E member 1)
- SFTPA2 (surfactant protein A2)
- SFTPB (surfactant protein B)
- SLC16A3 (solute carrier family 16 member 3)
- SLC1A1 (solute carrier family 1 member 1)
- SMC4 (structural maintenance of chromosomes 4)
- SPARC (secreted protein acidic and cysteine rich)
- SPP1 (secreted phosphoprotein 1)
- SREBF1 (sterol regulatory element binding transcription factor 1)
- SRSF7 (serine and arginine rich splicing factor 7)
- STAMBP (STAM binding protein)
- STXBP1 (syntaxin binding protein 1)
- SYNGR3 (synaptogyrin 3)
- TACSTD2 (tumor associated calcium signal transducer 2)
- TAGLN2 (transgelin 2)
- TBC1D9 (TBC1 domain family member 9)
- TFDP1 (transcription factor Dp-1)
- TM4SF1 (transmembrane 4 L six family member 1)
- TOP2A (DNA topoisomerase II alpha)
- TPM1 (tropomyosin 1)
- TPM2 (tropomyosin 2)
- TSPAN8 (tetraspanin 8)
- TXNIP (thioredoxin interacting protein)
- VAPB (VAMP associated protein B and C)
- VTCN1 (V-set domain containing T cell activation inhibitor 1)
- WSB1 (WD repeat and SOCS box containing 1)

Gene list: LJP005 SKBR3 24H-HG-5-113-01-10
